CRCGN014_HEPG2_3H:B10
Homo sapiens, Harmonizome dataset Carcinogenome Chemical Perturbation Carcinogenicity Signatures

methyleugenol 40.4 um perturbation at 3 h in HEPG2 (Carcinogenome)

Set type: small molecule perturbation
Association: gene-small molecule perturbation associations by differential expression of gene following small molecule perturbation
Measurement: gene expression by L1000 assay

Increased expression (24):
- PEX11A (peroxisomal biogenesis factor 11 alpha)
- ADRB2 (adrenoceptor beta 2)
- CBR3 (carbonyl reductase 3)
- STIMATE (STIM activating enhancer)
- NOTCH1 (notch receptor 1)
- BACE2 (beta-secretase 2)
- ABCC5 (ATP binding cassette subfamily C member 5)
- ANO1 (anoctamin 1)
- DIPK1A (divergent protein kinase domain 1A)
- KDM5A (lysine demethylase 5A)
- JADE2 (jade family PHD finger 2)
- MEST (mesoderm specific transcript)
- SHB (SH2 domain containing adaptor protein B)
- UBQLN2 (ubiquilin 2)
- IKZF1 (IKAROS family zinc finger 1)
- SATB1 (SATB homeobox 1)
- ATP11B (ATPase phospholipid transporting 11B (putative))
- EFCAB14 (EF-hand calcium binding domain 14)
- C5 (complement C5)
- INTS3 (integrator complex subunit 3)
- KIF20A (kinesin family member 20A)
- FOXM1 (forkhead box M1)
- EFNA1 (ephrin A1)
- CXCL2 (C-X-C motif chemokine ligand 2)

Decreased expression (21):
SLC25A13, UGDH, MRPS2, FAIM, CD320, PKIG, ZNF586, HMGCS1, CCNB2, WASHC4, ETFB, NRIP1, PARP2, PWP1, CNDP2, SNCA, GNAS, PLEKHJ1, MAP4K4, ROBO1, MAP4K1
